Gene set: CRCGN008_HEPG2_24H:G03
Species: Homo sapiens
Database: Harmonizome dataset Carcinogenome Chemical Perturbation Carcinogenicity Signatures
Description: tetracycline 10.05 um perturbation at 24 h in HEPG2 (Carcinogenome)
Set type: small molecule perturbation
Association: gene-small molecule perturbation associations by differential expression of gene following small molecule perturbation
Measurement: gene expression by L1000 assay

Increased expression (45):
CHN1 DDIT4 INPP4B TRIB3 BACE2 RELB E2F2 ABCC5 MYLK CGRRF1 PPARG CCNA1 MTHFD2 SNAP25 PCK2 STIMATE PIH1D1 RRS1 IKZF1 PPP1R13B PACSIN3 PHGDH TRIM13 RRAGA AARS1
EIF4EBP1 CEBPD SSBP2 ARHGEF2 SLC9A3 MCUR1 TLR4 CCNF ASNS KIF20A SFTPB VCAM1 CDC45 CNPY3 NECTIN2 PRR14L BCL3 DCUN1D4 ZNF428 YARS1

Decreased expression (50):
OXA1L, HMGCS1, TCTN1, IARS2, VAT1, LDHD, HLA-DMA, FASTKD5, TLCD3A, GPX3, MAPK13, DNAJB6, MTA1, CCNB2, AURKB, ALDOC, ITGB1BP1, SNX11, CASP7, NLRP2B, TOMM70, S100A4, FDFT1, CDC25B, RGS2,
SOAT2, POLE2, LOC124906748, L1TD1, TTYH1, DPH2, SPRY1, SNF8, PLK1, PRPSAP2, IGFBP6, REEP5, S100A7, FBLN5, MATN2, CCDC85C, ZFHX4, TBC1D10C, ADGRE5, SLURP1, LAMA2, PUF60, ADA, PTGIR, AEN
